Set: EGFR CPC018 HT29 6H:BRD-K49657628-001-02-3:10
Species: Homo sapiens
Database: KEA3, L1000FWD kinase drug targets library
Content: genes that change under drugs that target the kinase (L1000)

Genes (377):
SCD, ATF3, CCN5, SLC20A1, IFITM2, PLA2G10, KIF20A, ODC1, EIF2AK3, DST, AKR1C1, SLK, MAST4, LAMB3, CLTB, ANXA5, ARID5B, HOXA10, PMAIP1, ABHD10, TXN, IER5, SPAG9, ABHD4, WSB1,
MAP1LC3B, XPNPEP1, ANAPC5, CYP1B1, RNF19B, TACSTD2, MAFB, CDK5RAP3, SERTAD2, TXNRD1, APP, ARHGDIA, LGALS4, LAMC2, GEM, SLC35G2, TNFAIP6, OLFM4, RUBCNL, BAG3, MYB, FOXF2, SMAD3, JMJD6, ME1,
TRIM2, CHST11, KLF6, COPA, SPRR2B, MAGEA6, GTF2I, RNASE1, AVPI1, FTL, GPRC5A, NSUN5P2, ECM1, ALOX5, INPP1, ENPP2, JAG1, FABP4, ZNF22, PLIN2, CD58, LMNB1, AXL, THBS4, PIK3R1,
CAV2, BTG3, PLAUR, ZFP36, EIF2AK1, PIK3C2B, NR4A3, CDC42, MALL, SQSTM1, CYP3A5, EGR3, LMNA, BLVRB, DLGAP5, FARP1, PRNP, ERLIN1, SFN, GPX3, PLK1, EGFR, TSEN2, TACC2, PPIF,
SOWAHC, GCLC, SPARC, FHL2, GLIPR1, SNTB1, TMBIM1, NDRG1, KRT5, KYNU, EGR2, MCL1, KLHDC3, TRIB1, SERPINB2, HMOX1, TM4SF1, KDM6B, S100A3, JUND, NQO1, MAP2K3, CLIP1, PITX1, KRT16,
F2RL1, IL11, ARHGEF2, BEX3, PPARD, ADD3, TMEM106C, KCTD9, GSTP1, S100A7, SCGB2A2, SIK1, ANKRD46, ANXA4, HBB, FOSB, AQP3, COMP, DSTN, SPARCL1, IFITM1, LHFPL2, FASTKD5, SCGB2A1, NSFL1C,
KCNK1, IL1R2, PLCB1, MAOA, CLU, SLC7A11, RNF130, SLC12A2, GADD45A, TOB2, ATP6V1G1, G6PD, HSPA1A, SOX9, CREM, CDKN1B, BMP4, PXDN, CD46, KLF4, CAVIN1, CTSL, JUN, UGT2B28, S100A10,
PERP, KRT13, S100A2, TCF7L2, SORL1, CSTA, NDEL1, METTL17, UPP1, MIR22HG, KLF10, OBSL1, H4C3, LOX, PSRC1, CHST7, DEGS1, ASS1, CDKN1A, HTATIP2, MAGEA3, LYPD3, GMPR2, ERBB3, GJA1,
IFITM3, PEG10, GABRP, S100P, PSPH, NTRK2, GCLM, FRZB, TXNIP, GABPB1, SNX13, BASP1, HSPA8, NR0B1, CXCL14, PCP4, CASP2, PEA15, PTN, EPHA3, PDZD2, RHCG, KLF2, HSPH1, MTMR4,
DNAJB1, EPAS1, DUSP5, OLFM1, ADM, CALML3, ANKRD10, KLK10, DNM1L, MAGEA12, CCNL2, H1-0, NPC1, DSG3, CHST15, BEX1, COL5A2, PI3, MME, CYP2E1, STK17A, MAFF, TNFAIP3, NSUN5P1, NR4A1,
PCOLCE2, PHLDA2, SERPINB5, SERPINB3, THBD, PHLDA1, MPZL2, PRAME, SLC35E2B, PPP1R15A, SNX10, RAD21, KCTD12, FZD10, SLC30A1, SOX4, TUFT1, ATXN7L3B, PIR, UGDH, EPHX2, CXCL8, HBEGF, PKP1, AKR1C2,
SERPINB13, CLCF1, ARC, TPM4, AREG, NKX3-1, G0S2, EIF2S3, MAFG, NIBAN1, KLF5, CEBPA, SMOX, EML4, FABP5, DKK1, ZDHHC4, ALDH3A1, ISG20, LY6E, KRT14, RHOB, TIPARP, RNF128, S100A11,
CLDN3, CNPY3, ERBB2, ADGRG2, JUNB, UCHL1, AKR1B10, LAMA3, SPRR1B, PRUNE2, TGFBR2, PGGHG, COG2, DNAJA1, TSPYL5, CSTB, CBR3, PTHLH, ACVR1, PNMA1, FZD7, ATP2B1, LEF1, CTSG, B3GNT2,
UAP1, STX1A, SPRR1A, RPS4Y1, MYO10, CYB5R1, HSPA6, PTP4A1, TSPAN8, GPR137B, NFATC3, PUF60, PFKFB3, ARL4C, PRDX1, FN1, SLC3A2, KRT6B, GATA2, ANXA1, NEAT1, AKR1C3, TRIM16, TIA1, EPHX1,
POPDC3, KRT6A, SRSF1, GTF3A, FGFBP1, SAT1, MAP1B, IGFBP6, SRSF6, SPRR3, COQ10B, PSAT1, IFI27, FOSL1, TALDO1, EZR, TP63, DSP, TUBB2A, LGR5, MT1M, EMP1, KRT17, DUSP1, NR4A2,
SLC16A4, SLC11A2
